Organism: Homo sapiens
Source: Enrichr library LINCS L1000 Chem Pert Consensus Sigs
Set type: genes differentially expressed after treatment with a drug or compound
Resource: https://maayanlab.cloud/sigcom-lincs/#/Download

Up-regulated or higher (233):
SERPINB1, CXCL3, SCD5, TLR5, CCNG2, TIMM9, GDF15, DDIT4, WDR45, GOT1, AUH, PYROXD1, PSAT1, ARMCX2, SSR3, GULP1, CDKN1A, TGIF1, FICD, SERPINB2, MT1E, SLC1A4, PHLDA1, BPIFA1, WDR13,
ETS1, SEC24D, STT3A, SPINK1, ZFAND1, HTR2B, DNAJC3, RABGAP1L, TXNDC15, TMEM39A, NR1D2, HDDC2, S100P, CYP1B1, NUPR1, IFRD1, ZZZ3, PER1, MXI1, TXNIP, LRRC17, MYC, OGFRL1, BTG1, NEFM,
ADM, P2RX4, NFKBIB, HMOX1, SGCE, PMAIP1, MCFD2, ATF4, PPP1R15A, CXCL2, APOD, LONP1, EIF2S2, RPL36, SQSTM1, SLC7A11, RSL24D1, ACBD3, VPS28, SERP1, HBP1, IFI6, GFPT1, NUCB2, GOLPH3L,
CD55, APOLD1, AP2B1, BUD31, GADD45A, DDIT3, BET1, MGP, LCN2, FKBP11, SRPRB, ANXA3, G0S2, TPD52L1, DUSP6, RGS5, HAX1, PYCR1, SEC31A, FOLR1, ODR4, BLVRB, SLC3A2, KCNJ16, KLF9,
EIF1, RIOK3, ATF3, KRT15, EIF4EBP1, VEGFA, DUSP5, PCK2, PSPH, KCNJ15, MT1HL1, IBTK, CCDC59, KDELR3, ARG2, CBS, ANXA1, SLC7A1, NFIL3, CCPG1, TRIB3, INHBE, CLEC3B, NAMPT, HBB,
SHMT2, WIPI1, PPP1R3C, ENOPH1, TIPARP, SSR2, LY96, FSD1, LARP6, PDGFD, AKAP12, PDE1A, BHLHE40, XBP1, VAT1, COG5, SEC63, CXCL8, CEBPG, TCEA1, NMRK1, MBD2, CSTA, SIL1, STC2,
PTX3, IL6ST, TES, MT1X, PHGDH, EIF5, HERPUD1, UXT, CFD, TP53, CDK7, DNAJB9, FOSL2, IL6, MCL1, GOLT1B, HSPA13, TNS3, TWIST1, UAP1, HSPA5, MTHFD2, ZHX2, RIPK2, CDK2AP2,
REEP5, SOAT1, RRAGD, PCP4, HIRA, ECI1, ARHGEF2, CREB3L2, FNDC3A, CHIC2, TMED5, MT1G, CD163, NFKBIA, RABGGTB, SNAI2, ADAMTS1, PPIB, EVI2A, CRISP3, CHAC1, ARMCX3, WAC, SEC61A1, PRR4,
MFAP5, TBL2, SFRP1, ERP44, RAB29, EIF2AK3, PLPP3, UPP1, PLCB1, CSNK1A1, NTRK2, POLR3C, PRDX4, ASNS, UFM1, CTH, KLHL24, XPOT, IL1A, DKK1, SLC33A1, TMT1A, RNF13, NFE2L1, TSC22D3,
ALG5, MAP1LC3B, CLGN, MID1IP1, GTPBP2, AZI2, KLF2, LMO4

Down-regulated or lower (249):
HSPA1A, EFHD1, LMO2, LANCL1, CBFB, IARS2, RPS6KA1, PRKACB, LBH, HMGB3, FHOD3, NFIB, PCLAF, MSRB1, AZGP1, TPX2, VAMP1, CAV1, SHROOM2, MTCH2, MMP11, ADGRA3, MAP7, IDH2, SORL1,
ACOT7, MMD, PPP2R1B, LYPD3, USP12, ABCD3, MMP9, NEDD4, TUBA4A, CKS2, HSPA8, MYBL2, PRR5L, RFC5, BCL11B, PRDX1, AHSA1, UBR7, SORBS1, SLC1A1, FAM111A, DHRS2, ABHD6, RARRES2, ST6GAL1,
DUSP2, TP53I11, CCND3, GINS2, ZWINT, MMP10, PRKCA, NKX2-2, LAPTM5, ACSL5, CHCHD7, ACTN1, CLEC11A, HSPH1, UBE2N, ARHGDIB, CHI3L2, PLCB3, APMAP, CKAP2, GALNT2, TIA1, TIGAR, VCL, ENAH,
ASPM, SPR, TUBB2A, HDAC1, CDC7, TUBB3, CHI3L1, CXCL9, DBI, TBC1D4, SNCA, COX16, GINS1, CENPF, LRRC15, AMPD3, LEPROTL1, PBK, NT5DC2, B4GAT1, PRKAR2B, ITM2C, NAE1, POLE2, MXRA7,
ALDH1B1, TYMS, CS, SERPINB9, KIF14, NAT1, RBP1, TRIB2, MMP12, COL7A1, PI3, FCER1A, CHST1, RRM2, UBE2S, ID3, FABP1, SMC2, NELL2, SRSF6, CDH1, GPSM2, NPEPL1, CDK1, CPNE3,
FLNA, PPP6R1, TUBB4B, ALDH5A1, FABP5, IL6R, NOSIP, FASN, SERPING1, NR2F1, CDC25A, CEACAM1, KMO, GPM6A, MCAM, GYS1, PAK1, KIF20A, TARDBP, DHRS11, RUNX3, HSPA2, DGKZ, CA2, CSPG5,
TOX3, FABP7, VWA5A, HP, CXCL13, NUSAP1, TMEM158, CKB, MKI67, TGFB1, LIG1, CCN2, RASSF2, GLIPR1, CLCA2, CTSV, PCK1, NOP56, COL5A2, RNF167, SLC26A3, HSP90AA1, ICMT, IMPA2, SPON1,
CXADR, KLK8, VCP, YTHDF1, TMEM164, CCNA2, IL27RA, WWTR1, VWA1, STEAP3, ZNF544, ACTB, PCNA, RARRES1, OLFM1, HMGB1, FUS, FGFR3, UBE2G2, POLR2L, B4GALT6, HNRNPAB, HOPX, AKT1, SKP2,
TACC3, DNAJA1, LAPTM4B, MAPRE1, KIAA0930, MCM4, PIK3CD, INTS8, CCNF, GRAMD1C, THAP12, LTB, MCM6, PRKCB, HPGD, GAL, AKAP7, MARCKSL1, SELENOW, SLC46A3, PACSIN2, PLK1, SCML1, TSPAN13, MXRA5,
AGT, PLCXD1, DLGAP5, BIRC5, CDCA4, NCAPD3, PRC1, AK4, MACF1, SYBU, RUSC1, KPNA2, CCNB1, KANK1, DEGS1, TFRC, STARD7, TRAPPC3, SRF, BUB1, FNBP1, NLRP2, UGT2B17, PON2

Set: I-070759
